Gene set: BRD-K97534490_-666_MCF7_6.0_h_10.0_um
Species: Homo sapiens
Database: Harmonizome dataset LINCS L1000 CMAP Signatures of Differentially Expressed Genes for Small Molecules
Set type: small molecule perturbation
Association: gene-small molecule associations by differential expression of gene following small molecule perturbation
Measurement: gene expression by L1000 assay

Increased expression (100):
1060P11.3, ABCG1, AHCYL1, ALDH1A2, ALDH6A1, ANK3, ANXA6, AREG, ARHGAP29, ARMCX2, ASNS, ATF3, ATP1A1, BEX1, CCNB1IP1, CCND2, CD55, CD59, CEACAM5, CHMP2A, COL9A3, CRABP2, DDIT4, DEPP1, DGAT1,
DKK3, DLK1, DSG1, DUSP5, ECHDC3, EFNA1, ENO2, EPCAM, FGG, FLOT1, FMO2, FN1, GADD45B, GPM6A, GPX3, GRN, H2BC5, HEPH, HEY1, HMOX1, HPCAL1, IER3, IER5, IGF1R, IGSF3,
IVNS1ABP, JAG1, KDM3A, KIF1B, KIF5C, KLF4, KLF6, KLK5, LDLR, LTBP3, MAFF, MALL, MAPKAPK5, MSN, MT1X, MTMR11, NAMPT, NEAT1, NES, NRN1, OXTR, PAPOLA, PI3, PLAAT3, PLAT,
PLPP3, PODXL, RAB40B, RBPJ, RPS6KA2, S100A7, SAT1, SCD, SFTPB, SLC2A3, SOX9, SPARC, ST3GAL5, STXBP1, SYNGR3, TACSTD2, TM4SF1, TMSB15A, TNNT1, TSPAN31, VAT1, VIM, YBX3, ZFP36, ZNF451

Decreased expression (71):
CRKL, LPAR6, MMP12, SFRP4, KYNU, SESN1, PMM2, CD40, UBE2J1, NAT1, FEN1, CCL19, AOPEP, OSBPL10, ABCA1, GZMA, KEAP1, TWF1, SMC2, ANKRD36B, CXCL13, PPP2R3C, ATF5, VDAC1, FOLH1,
LYZ, MRPS12, PIK3R1, HLA-DQA1, S100A2, PRPF4, ALDH3A1, MGAT2, ABHD2, GZMK, POLE3, SLC39A8, NPL, BANK1, SLC2A5, ADAM28, PCDH7, ROBO1, PRKACB, CKS2, GATM, SERPINF1, CCNE2, CXCL9, MAFB,
CYTIP, SFPQ, TBX2, GZMB, HPGD, MECOM, GPNMB, IRAG2, COMMD8, CADPS2, TXNDC9, UPK1B, TNS3, NIBAN1, RBM3, NQO1, PSMD5, ADGRG2, NRIP1, NANS, CSF2RB
